Organism: Homo sapiens
Source: Harmonizome dataset Tahoe Therapeutics Tahoe 100M Perturbation Atlas
Set type: drug perturbation
Association: gene-drug perturbation associations by differential expression of gene following drug perturbation
Measurement: gene expression by RNA-seq

Increased expression (100):
ERRFI1, EGFR, CDH13, GBE1, EFNA5, ZSWIM6, TTC3, AKAP12, AGAP1, EXT1, RAI14, SND1, COL5A1, NRXN3, GLIS3, CSNK1A1, IMMP2L, TIMP3, HERC4, ZBTB20, INTS6, MBNL1, COG6, HMGA2, KYNU,
ZNF638, AP3S1, MAP4, MACF1, RUNX1, RBMS3, RAD51B, N4BP2L2, PARD3, MMAB, EXOC4, GFPT1, TPM1, AKAP9, VCL, BTBD9, DLG1, AFF4, PRKCA, NBEAL1, KMT2C, RAPGEF2, GOLGB1, PSD3, PICALM,
FAM13B, SRGAP1, BBS9, MAML2, CHD9, TENM3, SP100, ASAP1, AK4, NFAT5, ITGB3BP, SIPA1L1, SQSTM1, ZCCHC7, PTGES2, FHIT, UBR5, AHR, TENT2, FBXO11, ETS1, PTPN14, MGAT5, SBF2, SMG1,
CUX1, DOCK5, CSMD2, NAV1, MORF4L2, WWOX, FNIP1, ASAP2, DST, LPP, WDR26, YAP1, ICE1, CRIM1, VEGFA, RABGEF1, PDSS2, PPP1R12B, BIRC6, AFF3, JPH2, TMEM165, PTPRM, ARHGAP24, RHBDD1

Decreased expression (100):
- GAPDH (glyceraldehyde-3-phosphate dehydrogenase)
- TMSB10 (thymosin beta 10)
- MT2A (metallothionein 2A)
- VIM (vimentin)
- COL6A3 (collagen type VI alpha 3 chain)
- FN1 (fibronectin 1)
- COL1A2 (collagen type I alpha 2 chain)
- B2M (beta-2-microglobulin)
- PTMA (prothymosin alpha)
- SDC4 (syndecan 4)
- SPARC (secreted protein acidic and cysteine rich)
- NDRG1 (N-myc downstream regulated 1)
- UBC (ubiquitin C)
- GRB10 (growth factor receptor bound protein 10)
- TXNIP (thioredoxin interacting protein)
- RTN4 (reticulon 4)
- SOD2 (superoxide dismutase 2)
- ZC3HAV1 (zinc finger CCCH-type containing, antiviral 1)
- ENO1 (enolase 1)
- PHLDA1 (pleckstrin homology like domain family A member 1)
- SEPTIN7 (septin 7)
- ITGA5 (integrin subunit alpha 5)
- PDIA3 (protein disulfide isomerase family A member 3)
- ARRDC3 (arrestin domain containing 3)
- COL1A1 (collagen type I alpha 1 chain)
- FTH1 (ferritin heavy chain 1)
- WTAP (WT1 associated protein)
- SPAG9 (sperm associated antigen 9)
- LOC112694756 (uncharaterized LOC112694756)
- MT1X (metallothionein 1X)
- ANXA5 (annexin A5)
- IL6 (interleukin 6)
- ITGB1 (integrin subunit beta 1)
- PABPC1 (poly(A) binding protein cytoplasmic 1)
- FTL (ferritin light chain)
- JUN (Jun proto-oncogene, AP-1 transcription factor subunit)
- F3 (coagulation factor III, tissue factor)
- LDHA (lactate dehydrogenase A)
- TOP2A (DNA topoisomerase II alpha)
- H3-3B (H3.3 histone B)
- HLA-C (major histocompatibility complex, class I, C)
- TRA2A (transformer 2 alpha homolog)
- ANXA2 (annexin A2)
- S100A10 (S100 calcium binding protein A10)
- TIMP1 (TIMP metallopeptidase inhibitor 1)
- B4GALT5 (beta-1,4-galactosyltransferase 5)
- FLNA (filamin A)
- RPLP1 (ribosomal protein lateral stalk subunit P1)
- SCD (stearoyl-CoA desaturase)
- SLC2A3 (solute carrier family 2 member 3)
- COL5A2 (collagen type V alpha 2 chain)
- MATR3 (matrin 3)
- RPL23 (ribosomal protein L23)
- CENPF (centromere protein F)
- FNDC3B (fibronectin type III domain containing 3B)
- CALU (calumenin)
- SERPINE2 (serpin family E member 2)
- PPFIBP1 (PPFIB scaffold protein 1)
- EEF2 (eukaryotic translation elongation factor 2)
- CAV1 (caveolin 1)
- ARL6IP1 (ARL6 interacting reticulophagy regulator 1)
- AHNAK (AHNAK nucleoprotein)
- ITM2B (integral membrane protein 2B)
- CCNI (cyclin I)
- BSG (basigin (Ok blood group))
- POTEF (POTE ankyrin domain family member F)
- LGALS1 (galectin 1)
- UBE2H (ubiquitin conjugating enzyme E2 H)
- TFPI (tissue factor pathway inhibitor)
- FLNB (filamin B)
- ITGA3 (integrin subunit alpha 3)
- RAI1 (retinoic acid induced 1)
- WAC (WW domain containing adaptor with coiled-coil)
- NUCKS1 (nuclear casein kinase and cyclin dependent kinase substrate 1)
- NAMPT (nicotinamide phosphoribosyltransferase)
- LOX (lysyl oxidase)
- HS2ST1 (heparan sulfate 2-O-sulfotransferase 1)
- S100A9 (S100 calcium binding protein A9)
- TPM2 (tropomyosin 2)
- TAGLN2 (transgelin 2)
- SOS2 (SOS Ras/Rho guanine nucleotide exchange factor 2)
- HIF1A (hypoxia inducible factor 1 subunit alpha)
- GANAB (glucosidase II alpha subunit)
- IFIT3 (interferon induced protein with tetratricopeptide repeats 3)
- LMNA (lamin A/C)
- CD44 (CD44 molecule (IN blood group))
- RPL5 (ribosomal protein L5)
- S100A6 (S100 calcium binding protein A6)
- COXFA4 (cytochrome c oxidase associated subunit FA4)
- TPM4 (tropomyosin 4)
- SERPINE1 (serpin family E member 1)
- RPL37A (ribosomal protein L37a)
- RPL15 (ribosomal protein L15)
- KHDRBS1 (KH RNA binding domain containing, signal transduction associated 1)
- CYP1B1 (cytochrome P450 family 1 subfamily B member 1)
- MMP14 (matrix metallopeptidase 14)
- P4HB (prolyl 4-hydroxylase subunit beta)
- C1D (C1D nuclear receptor corepressor)
- GPCPD1 (glycerophosphocholine phosphodiesterase 1)
- HOOK2 (hook microtubule tethering protein 2)

Gene set: Sinomenine_SW 1088
Sinomenine perturbation in SW 1088 cell line (Tahoe Therapeutics)
